# CPC006 A375 24H-15-deoxy-?12,14-prostaglandin j2-10.0

Organism: Homo sapiens
Source: Enrichr library LINCS L1000 Chem Pert
Set type: genes differentially expressed after treatment with a drug or compound
Resource: https://clue.io/

Up-regulated or higher (154):
HADHA, TRAP1, PLA2G2E, DICER1, AKAP8L, ETV2, OAS2, BSPRY, CCL25, GAPDH, GP5, KLHL27, CDH3, SLC27A3, F13B, AGRN, NPM3, PAGR1, EDEM3, ICA1, VWA7, IGFBP1, HIVEP1, FNBP1, CACNA1G,
COPZ2, NR0B2, MPP3, HOMER2, FAM53C, SPACA9, MVB12B, CRELD2, ESD, FAS, BAP1, HNF4G, IGHM, NR3C1, ADRA1A, DUSP5, HSP90B1, DYNC1LI1, AK2, DCUN1D4, LIMCH1, UTP14A, CCDC59, ANXA11, RTN3,
DDX28, PMAIP1, CEP76, AQP1, TBC1D1, PTK2B, CHD1L, AP2S1, ASRGL1, MPC2, C11ORF48, ANP32A, MAPK1IP1L, CNMD, ERG, CD44, ADRA2C, CCND2, DENND2D, ADCYAP1, EZH1, AKAP9, CYP46A1, IPPK, ITGB5,
POLE2, NPC1, LMX1B, AKR1B1, CCND1, RNF167, HFE, FOXRED2, LOXL1, HSPH1, ANKRD10, NR0B1, ATOSB, FUT1, JPT2, CALM3, BTBD7, DDX19A, DYRK1B, CPD, KCNK1, APOE, NUSAP1, TGM4, THY1,
ASCC1, PKP3, OGFOD3, NPM1, IL13RA1, OAT, TJAP1, MPIG6B, PSMB5, PPCDC, E2F8, C5, PHGDH, DR1, HEMK1, GSC2, NREP, NABP1, CRABP1, DYNLT1, REG1CP, AGGF1, FSCN1, IL16, CMAS,
AURKA, PRKAG2, RPS5, DDX18, HNRNPAB, ZNF586, UBQLN2, FAM131B, AGO2, CDHR1, LAMB4, SMC1A, LAP3, TADA3, P4HA2, BTF3P11, HADH, FBXL12, DTL, CBLL1, CHMP4A, ITGB1BP1, BEX4, IRS4, HINT1,
ERLIN1, PENK, ESR1, COL1A1

Down-regulated or lower (325):
ABHD2, CRYBB1, FDFT1, AP1S2, IDH2, ANK2, LINC00574, TGFBR2, ALG12, FLAD1, CANX, ADO, ALAD, COPB2, BOP1, IKBKE, FOXK2, ADAMTS2, EPB41L1, ARMC8, ABCD1, CDK2, NIBAN1, GML, BTN3A1,
LILRA6, DNAH3, COL10A1, PIGB, CADM4, H2AZ2, GMIP, REEP4, DUSP3, ART3, HLA-DMA, GPATCH3, CACNA1S, EPHA4, NENF, YME1L1, COPE, BHLHE40, IFRD1, KIFBP, CDC25A, DHRS7B, CDKL5, RADX, GRB10,
TNFRSF4, ACOT13, ERBB2, TXNL4B, CX3CL1, ATP8B4, GPLD1, ELK1, PUM2, PTK2, FUBP1, ARHGAP25, ARHGAP33, CHIC2, COL4A6, SACK1E, AREG, ARHGDIB, DHRS2, DLK2, COL5A1, LAGE3, CHRNA4, ASMTL, AKT1,
HCN2, CCHCR1, H2AC4, ECM1, ATP5MJ, PEBP1, CDKN2D, ATP6V0A2, PIK3R3, CALR, FBXW4P1, MAPKBP1, WASF3, FLOT1, CSTF1, CD1E, ZNF593, CSNK2A1, ZNF862, NTRK2, HBB, CLDN9, KLHL23, HNRNPC, ZNF821,
DCK, CLTC, C2CD2, NDUFS3, DCAKD, CNTLN, COMT, DHX34, MACF1, RPN1, AOAH, BLCAP, ATF7IP, ARSL, LRRC41, CSGALNACT2, GARNL3, GUCY1A2, CPNE6, KCNN2, RAB31, CD209, OXCT1, ANKRD46, IFNA14,
FH, DOT1L, EBP, CIAO1, GPATCH8, HFE, CDK16, GFI1B, C2, EFNA4, EGFR, LINC01565, CTAG2, ST3GAL5, RUVBL1, FCAR, FRAT1, PRUNE1, CENPA, ATP7A, GABRA5, HLA-DRA, GABRG2, BLOC1S1, CLN3,
FYN, CASK, CDC14A, MTA1, FRAT2, CD86, CD6, PCM1, BBIP1, OXSM, CTNNA1, NT5DC2, CACNB1, AMH, KHDC4, GUCA2B, NPRL3, PTPN1, ARPC3, CD47, COPZ1, NRXN2, CABP1, POU4F3, GPM6A,
FAM50A, ANKRD27, PSMG1, CAPRIN2, CYLD, AMACR, ANKRD13C-DT, MYL9, ABHD5, SLITRK2, FGFR1, CLEC5A, IL6, ADK, CDC16, ARID1A, AASDHPPT, ACTR5, DTX2, LSR, DAXX, ELMO1, ARSB, GP2, NR1H2,
CDC14B, AP1S1, ADCY2, ACSBG1, CLCA2, CCDC28B, EHMT1, APAF1, RC3H2, CNOT4, BRIX1, CPSF7, FERMT2, CACNA1I, POP4, CEP57, ARHGEF40, ASB1, STAT5B, TLN2, CLTB, CD69, CCL22, FXYD6, BCAR3,
H2AC8, CDH18, FPGT, FXR2, COA1, ELF4, CHL1, HROB, DNAJC9, FGF18, DEGS1, GPR25, GCAT, CTTN, CSPG4, GMPR2, EMP1, DLD, ASAP3, EVA1B, CD55, ZSCAN2, ANO10, EIF4G1, GRK3,
CES3, CCZ1, RAB4A, ADAM5, ALPL, RREB1, ZC2HC1C, HOOK1, CEACAM5, BCL6, RPL23AP7, CD84, AGK, RPS6KA1, EYA2, CARMIL1, PSME2, POU4F2, CYP1A1, ARF1, AMD1, DYRK1B, H2AC6, H2BC5, ATP5MG,
DDR2, SHC1, GK, CEP85, ANKRD2, ACTB, HNRNPL, ARL1, HSD17B12, SUGCT, HGF, GNB3, TIMM17B, BNC1, EIF5A, AP2B1, AP4S1, PUF60, PRKAR1B, CDHR5, KDSR, STAMBP, RETREG2, BRCA2, SPRING1,
BCLAF1, DCUN1D4, DCTN1, CACNG2, CDC5L, ASS1, DBN1, KCNK15, ATXN7L1, FGFR2, AJAP1, CDK10, ADGRB3, CDC42BPA, ASTN1, ECEL1, AICDA, DPF2, EIF2B3, GTF2A1, TJP1, CAPNS1, EPN1, APPBP2, EVX1
